Organism: Homo sapiens
Source: Enrichr library LINCS L1000 Chem Pert
Set type: genes differentially expressed after treatment with a drug or compound
Resource: https://clue.io/

Up-regulated or higher (81):
ABCF2 ACSF2 ACTG1 ADH5 ADRA2B AGK AHNAK AK2 AKAP13 AMDHD2 AP2S1 APOE ARL8B ARMC1 ASRGL1 ATP1A1 ATP2C1 ATP5F1D ATXN10 AURKA AZGP1P1 BAP1 BCR BNC2 C11orf71
CACNG4 CACNG5 CALU CAPN10 CAPN6 CAPZA2 CARMIL1 CCDC59 CCL25 CCR9 CCZ1 CD244 CDH3 CDHR1 CEP72 CEP76 CLBA1 CLDN7 CPNE6 CRY2 DNAI2 ELAVL1 ELK4 EMC7 ERLIN1
ESR1 GABRA6 GPR107 HNF4G HOMER2 HOXA11 IDH3A IKBKB IL13RA1 JPT2 L1CAM MAIP1 MIR9-1HG MNAT1 NOS3 NOTCH1 OGFRL1 P2RY14 P2RY2 PGRMC1 PHKB POLD4 PRCP PTK2B RBCK1
RPAP1 SLC27A3 SMNDC1 SNCA UBE2C UBQLN2

Down-regulated or lower (51):
- ACAA1 (acetyl-CoA acyltransferase 1)
- AGER (advanced glycosylation end-product specific receptor)
- AHCYL2 (adenosylhomocysteinase like 2)
- ALDH9A1 (aldehyde dehydrogenase 9 family member A1)
- ALDOA (aldolase, fructose-bisphosphate A)
- ANAPC5 (anaphase promoting complex subunit 5)
- ARL3 (ARF like GTPase 3)
- ASB1 (ankyrin repeat and SOCS box containing 1)
- ATP6V0E1 (ATPase H+ transporting V0 subunit e1)
- ATXN2L (ataxin 2 like)
- BABAM2 (BRISC and BRCA1 A complex member 2)
- BMP7 (bone morphogenetic protein 7)
- CASP10 (caspase 10)
- CLEC1B (C-type lectin domain family 1 member B)
- COPB2 (coat protein complex I subunit beta 2)
- DAXX (death domain associated protein)
- DDX3X (DEAD-box helicase 3 X-linked)
- DENR (density regulated re-initiation and release factor)
- ECEL1 (endothelin converting enzyme like 1)
- EGFR (epidermal growth factor receptor)
- EML3 (EMAP like 3)
- EPHB1 (EPH receptor B1)
- ESR1 (estrogen receptor 1)
- FOXG1 (forkhead box G1)
- KNG1 (kininogen 1)
- LPGAT1 (lysophosphatidylglycerol acyltransferase 1)
- MAP2K2 (mitogen-activated protein kinase kinase 2)
- MAPKAPK2 (MAPK activated protein kinase 2)
- MYDGF (myeloid derived growth factor)
- NCK2 (NCK adaptor protein 2)
- NGRN (neugrin, neurite outgrowth associated)
- NPBWR2 (neuropeptides B and W receptor 2)
- NPRL3 (NPR3 like, GATOR1 complex subunit)
- NUS1P3 (NUS1 pseudogene 3)
- OXCT1 (3-oxoacid CoA-transferase 1)
- PDE4DIP (phosphodiesterase 4D interacting protein)
- PMPCA (peptidase, mitochondrial processing subunit alpha)
- PNLIPRP2 (pancreatic lipase related protein 2 (gene/pseudogene))
- PSORS1C2 (psoriasis susceptibility 1 candidate 2)
- RARB (retinoic acid receptor beta)
- RECK (reversion inducing cysteine rich protein with kazal motifs)
- RETREG2 (reticulophagy regulator family member 2)
- RREB1 (ras responsive element binding protein 1)
- RUVBL1 (RuvB like AAA ATPase 1)
- SOS2 (SOS Ras/Rho guanine nucleotide exchange factor 2)
- STAT5B (signal transducer and activator of transcription 5B)
- TNFRSF4 (TNF receptor superfamily member 4)
- TOX4 (TOX high mobility group box family member 4)
- TP53BP1 (tumor protein p53 binding protein 1)
- ZNF783 (zinc finger protein 783)
- ZNHIT2 (zinc finger HIT-type containing 2)

Gene list: CPC005 PC3 6H-cercosporin-10.0
